# Prestwick-692-4599

Organism: Homo sapiens
Source: Harmonizome dataset CMAP Signatures of Differentially Expressed Genes for Small Molecules
Set type: small molecule perturbation
Association: gene-small molecule associations by differential expression of gene following small molecule perturbation
Measurement: gene expression by microarray

Increased expression (100):
CREM APC SLC30A5 CA5B GPD2 ZNF141 STK3 EYA3 ZCCHC4 TCF4 ZFP36L1 MTA2 RETREG1 DBT RNGTT RMND5A PCDH11Y CACNA2D1 KRT15 OGDHL PAOX NCBP1 ATP10A ALDH1B1 CLTB
CLCN4 DOCK6 C5 PALM APOM CD82 MCL1 UBR2 ZNF225 CCP110 ATP13A3 PMS2P3 IQCK PATZ1 PDCD4 PTGS2 MDM2 EPS8L1 PHF14 ATP2C2 NUP160 INPP5J RRAGB ITGB8 FBXW7
TRMO JAK2 LRRN2 ZBED4 PIP5K1A RECK LAMC2 PHF20 ZFX ADCY9 COL14A1 APLP2 PEX3 LMAN1 RHEB CORO2B CSF2RA BLTP1 POFUT1 VAMP4 PPIL2 CASP8 ITGA4 GALNT3 WDR76
MSL3 LIG4 FBXO11 ING4 DEPP1 CTNS MBTPS2 XPNPEP1 CASP2 GAB1 HEMK1 RO60 MTCL2 TADA2A GTF2I OLFML2B TRIM14 MC1R RIOK3 MET SPAG16 NFATC1 FZR1 TSR1 MLC1

Decreased expression (96):
ROM1 HSPB6 TNFRSF8 ZNF749 ALDH2 ITPKA HPS6 ZNF205 SAYSD1 LOC100287590 KIAA0319L FBXL7 GNL3LP1 ELAVL3 FAM184A ZNF37BP ARMC6 ACE TOM1 UNC93B1 PADI1 ACSL5 GSTA3 CA9 PDE6B
DUSP9 OR1G1 SCGB2A2 COX6A2 BFSP1 XRCC1 CLSTN3 ZIC3 TIGD6 F3 IL2 SMR3A PRELID3A ZNF428 TUBA4B GRTP1 LOC257152 LIMD2 PRB3 MNMIP1 ZFHX2 CYP17A1 SULT2B1 GDPD3 PROX1
H4C4 H2AC14 ANXA2P1 GMPR ELOA2 H1-6 MRPL52 SP1 ZNF768 SCG2 NPY6RP LIPG IRAK4 C22orf46P EHMT1 FZD10 KCNA6 SULT1B1 MAP2 CHRNA10 KRT86 CINP PARP6 RNASEL TRAF2
RFPL3 PLA2G15 NPFFR1 PLA2G1B MED9 RNF126P1 NAALAD2 TMEM53 CLDN17 RPL23AP32 ELSPBP1 VPS33A SAMD9 SLC10A1 ZFHX3 VGF BNC1 POLH GRK3 HAMP ZNF253
